Organism: Homo sapiens
Source: Enrichr library LINCS L1000 Chem Pert
Set type: genes differentially expressed after treatment with a drug or compound
Resource: https://clue.io/

Up-regulated or higher (77):
- PLSCR2 (phospholipid scramblase 2)
- PODXL (podocalyxin like)
- SNAP25 (synaptosome associated protein 25)
- IMPG1 (interphotoreceptor matrix proteoglycan 1)
- PLSCR4 (phospholipid scramblase 4)
- SERPINB3 (serpin family B member 3)
- SRPK3 (SRSF protein kinase 3)
- SLC22A1 (solute carrier family 22 member 1)
- SNAPC3 (small nuclear RNA activating complex polypeptide 3)
- SLC26A1 (solute carrier family 26 member 1)
- HNF4A (hepatocyte nuclear factor 4 alpha)
- ACTL8 (actin like 8)
- SLC29A1 (solute carrier family 29 member 1 (Augustine blood group))
- CDC42BPA (CDC42 binding protein kinase alpha)
- ARHGAP28 (Rho GTPase activating protein 28)
- INHBE (inhibin subunit beta E)
- POLR3F (RNA polymerase III subunit F)
- SLC17A2 (solute carrier family 17 member 2)
- NUDT7 (nudix hydrolase 7)
- LAMB4 (laminin subunit beta 4)
- PLS3 (plastin 3)
- TM4SF1 (transmembrane 4 L six family member 1)
- BAZ2A (bromodomain adjacent to zinc finger domain 2A)
- ZKSCAN5 (zinc finger with KRAB and SCAN domains 5)
- RREB1 (ras responsive element binding protein 1)
- CA14 (carbonic anhydrase 14)
- ZWILCH (zwilch kinetochore protein)
- INE1 (inactivation escape 1)
- USP7 (ubiquitin specific peptidase 7)
- POP5 (POP5 ribonuclease P/MRP subunit)
- CHCHD7 (coiled-coil-helix-coiled-coil-helix domain containing 7)
- DTNA (dystrobrevin alpha)
- NUBP2 (NUBP iron-sulfur cluster assembly factor 2, cytosolic)
- ADAMTS8 (ADAM metallopeptidase with thrombospondin type 1 motif 8)
- IQCC (IQ motif containing C)
- CTRB2 (chymotrypsinogen B2)
- RFX1 (regulatory factor X1)
- ZSCAN18 (zinc finger and SCAN domain containing 18)
- OPRM1 (opioid receptor mu 1)
- CAMK4 (calcium/calmodulin dependent protein kinase IV)
- TMT1A (thiol methyltransferase 1A)
- LDHC (lactate dehydrogenase C)
- BCKDHB (branched chain keto acid dehydrogenase E1 subunit beta)
- DNAH9 (dynein axonemal heavy chain 9)
- RNASEH2A (ribonuclease H2 subunit A)
- GNAI3 (G protein subunit alpha i3)
- PLXDC1 (plexin domain containing 1)
- NRG1 (neuregulin 1)
- PLVAP (plasmalemma vesicle associated protein)
- BTN2A2 (butyrophilin subfamily 2 member A2)
- RPL31 (ribosomal protein L31)
- ARPC2 (actin related protein 2/3 complex subunit 2)
- RIMS2 (regulating synaptic membrane exocytosis 2)
- CUL9 (cullin 9)
- ITGBL1 (integrin subunit beta like 1)
- PLXNA1 (plexin A1)
- ITGB5 (integrin subunit beta 5)
- SLC3A2 (solute carrier family 3 member 2)
- NQO2 (N-ribosyldihydronicotinamide:quinone dehydrogenase 2)
- SLC38A6 (solute carrier family 38 member 6)
- TPI1 (triosephosphate isomerase 1)
- MPP3 (MAGUK p55 scaffold protein 3)
- ZNF862 (zinc finger protein 862)
- PLP1 (proteolipid protein 1)
- SRC (SRC proto-oncogene, non-receptor tyrosine kinase)
- CACNA1I (calcium voltage-gated channel subunit alpha1 I)
- PYGO1 (pygopus family PHD finger 1)
- SSTR3 (somatostatin receptor 3)
- SLC38A7 (solute carrier family 38 member 7)
- PLXNB1 (plexin B1)
- AZGP1P1 (AZGP1 pseudogene 1)
- SLC30A10 (solute carrier family 30 member 10)
- GNL3L (G protein nucleolar 3 like)
- ZSCAN2 (zinc finger and SCAN domain containing 2)
- IL12A (interleukin 12A)
- HAVCR1 (hepatitis A virus cellular receptor 1)
- ALDH1A2 (aldehyde dehydrogenase 1 family member A2)

Down-regulated or lower (110):
SSBP2, POLD4, IKBKE, CADM3, CAPG, BCL10, NPRL3, RAB3GAP1, BLVRA, MRPS16, DPM2, ABCG1, CHRNB1, CHP2, ASGR2, PTK2B, CBFB, CDK2, HEG1, C2, EXT1, PGRMC1, MAPKBP1, CRBN, AMIGO2,
MTCL1, PRDX6, CASP1, CRY2, RSRP1, PLEKHJ1, KNG1, GHSR, ARPC4, RAP1GAP, MAPKAPK5-AS1, SASH3, FLJ42627, DNAH17, RBPJ, GRN, NUP133, ATXN10, APOC4, CCL17, CDHR1, BIRC2, CGREF1, TCEA2, AQP7,
USP6NL, APRT, CCR9, GP2, CHRNG, EIF1AX, ABCC5, CORO2B, COPS7B, RBM6, CCDC22, BHMT2, ARRB2, PLK1, GTF2H2B, B4GALT1, NAXD, DBH, ATP9A, CDC42EP4, RAB27A, HMOX2, CSTF2, CBL, FLOT1,
EHMT1, SGF29, ATP1B1, ATP2B1, EXO5, CORT, ATP2B2, ZMIZ1, TMEM109, RAB31, H2AC11, ENDOU, FAM131B, EXOC1, CNOT4, RECK, PIN1, HHLA1, GNAZ, ABCF3, C6orf62, DCAF6, GZMK, ACOX1, PMM2,
HGFAC, CAPZB, KDSR, HMBS, CCL5, TGM3, GHITM, CERS4, COPS8, MICALL1

Set: CPC017 SKB 24H-ici-185,282-10.0
